Gene list: Tadalafil_COLO 205
Species: Homo sapiens
Database: Harmonizome dataset Tahoe Therapeutics Tahoe 100M Perturbation Atlas
Description: Tadalafil perturbation in COLO 205 cell line (Tahoe Therapeutics)
Set type: drug perturbation
Association: gene-drug perturbation associations by differential expression of gene following drug perturbation
Measurement: gene expression by RNA-seq

Increased expression (100):
DNAJC15, LRCH1, FNDC3B, UBR2, NDRG1, MBNL2, CYP3A5, MGAT5, P4HA1, ATXN1, STS, GMDS, N4BP2L2, INTS6, TXNIP, FNIP1, UTY, DSCAM, B4GALT5, RNF149, YAP1, SLC2A1, MLPH, ESYT2, TSC22D2,
FNDC3A, MCTP2, ZMYM2, TRIO, MED13, NFAT5, FHIP1A, TBPL1, SREBF2, PHC3, PDLIM5, LPP, RBM26, TMEM39A, RAB6A, TSPAN3, KDM4C, AFF1, DSCAML1, PIAS1, PRKCA, PIK3C2A, PFKFB3, PLSCR2, PAN3,
ZNF292, TENT2, ARHGAP26, SORBS1, GBE1, ARHGEF3, KDM6A, ARGLU1, RALGAPA2, EXOC1, ELOF1, PADI1, ANKRD10, PPP1R12B, PTPRJ, ABHD2, RABGAP1, KIF16B, SMARCA2, ASPH, CNOT8, MBOAT2, TBC1D22A, CEMIP2, UBE2H,
PPM1B, NR6A1, FOXO3, WAPL, ARID4B, OGA, ARHGEF7, ZBTB20, ANO6, PCM1, PDIA6, MBD5, AP1G1, RALGPS2, SH3PXD2A, VOPP1, HELZ, PDCD10, SH3RF1, LRRC1, TAS2R14, HIVEP3, PNISR, TBL1XR1, GPBP1

Decreased expression (100):
- HSP90B1 (heat shock protein 90 beta family member 1)
- TPT1 (tumor protein, translationally-controlled 1)
- GAPDH (glyceraldehyde-3-phosphate dehydrogenase)
- HSPA5 (heat shock protein family A (Hsp70) member 5)
- HLA-B (major histocompatibility complex, class I, B)
- LCN2 (lipocalin 2)
- B2M (beta-2-microglobulin)
- PTMA (prothymosin alpha)
- EZR (ezrin)
- PDIA3 (protein disulfide isomerase family A member 3)
- STAT1 (signal transducer and activator of transcription 1)
- H1-0 (H1.0 linker histone)
- GCLC (glutamate-cysteine ligase catalytic subunit)
- HLA-E (major histocompatibility complex, class I, E)
- LOC102724023 (glutamine amidotransferase class 1 domain containing 3B)
- ZKSCAN1 (zinc finger with KRAB and SCAN domains 1)
- HLA-C (major histocompatibility complex, class I, C)
- PERP (p53 apoptosis effector related to PMP22)
- LYZ (lysozyme)
- ATP1B1 (ATPase Na+/K+ transporting subunit beta 1)
- EPHB2 (EPH receptor B2)
- PABPC1 (poly(A) binding protein cytoplasmic 1)
- CANX (calnexin)
- LOC112694756 (uncharaterized LOC112694756)
- CALR (calreticulin)
- GFPT1 (glutamine--fructose-6-phosphate transaminase 1)
- FTL (ferritin light chain)
- JUN (Jun proto-oncogene, AP-1 transcription factor subunit)
- RRBP1 (ribosome binding protein 1)
- MACC1 (MET transcriptional regulator MACC1)
- TM4SF1 (transmembrane 4 L six family member 1)
- NAMPT (nicotinamide phosphoribosyltransferase)
- GCC2 (GRIP and coiled-coil domain containing 2)
- DSTN (destrin, actin depolymerizing factor)
- RAB7A (RAB7A, member RAS oncogene family)
- NCOA7 (nuclear receptor coactivator 7)
- UBC (ubiquitin C)
- LMO7 (LIM domain 7)
- SPATA13 (spermatogenesis associated 13)
- RAB11FIP1 (RAB11 family interacting protein 1)
- RPS24 (ribosomal protein S24)
- RUNX1 (RUNX family transcription factor 1)
- PLSCR1 (phospholipid scramblase 1)
- ACTG1 (actin gamma 1)
- XAF1 (XIAP associated factor 1)
- ABLIM1 (actin binding LIM protein 1)
- RHOBTB3 (Rho related BTB domain containing 3)
- ASH1L (ASH1 like histone lysine methyltransferase)
- HM13 (histocompatibility minor 13)
- SCD (stearoyl-CoA desaturase)
- EIF1 (eukaryotic translation initiation factor 1)
- SP100 (SP100 nuclear body protein)
- TNFRSF10B (TNF receptor superfamily member 10b)
- FOS (Fos proto-oncogene, AP-1 transcription factor subunit)
- RPLP1 (ribosomal protein lateral stalk subunit P1)
- CALU (calumenin)
- S100A6 (S100 calcium binding protein A6)
- HLA-A (major histocompatibility complex, class I, A)
- UBE2D3 (ubiquitin conjugating enzyme E2 D3)
- VDAC1 (voltage dependent anion channel 1)
- IQGAP1 (IQ motif containing GTPase activating protein 1)
- EPS8 (EGFR pathway substrate 8, signaling adaptor)
- SLC38A1 (solute carrier family 38 member 1)
- NKD1 (NKD inhibitor of Wnt signaling pathway 1)
- TPM4 (tropomyosin 4)
- ANKHD1 (ankyrin repeat and KH domain containing 1)
- CXCL8 (C-X-C motif chemokine ligand 8)
- TMSB10 (thymosin beta 10)
- SYNE2 (spectrin repeat containing nuclear envelope protein 2)
- TMC5 (transmembrane channel like 5)
- H3-3B (H3.3 histone B)
- IFI27 (interferon alpha inducible protein 27)
- MUC20 (mucin 20, cell surface associated)
- IRS2 (insulin receptor substrate 2)
- EGLN3 (egl-9 family hypoxia inducible factor 3)
- GNAS (GNAS complex locus)
- FTH1 (ferritin heavy chain 1)
- TAX1BP1 (Tax1 binding protein 1)
- PARP4 (poly(ADP-ribose) polymerase family member 4)
- MKI67 (marker of proliferation Ki-67)
- KLF6 (KLF transcription factor 6)
- NFKBIZ (NFKB inhibitor zeta)
- PTGR1 (prostaglandin reductase 1)
- C6orf132 (chromosome 6 open reading frame 132)
- RAB10 (RAB10, member RAS oncogene family)
- CALM2 (calmodulin 2)
- MX1 (MX dynamin like GTPase 1)
- EPCAM (epithelial cell adhesion molecule)
- SQSTM1 (sequestosome 1)
- LDHA (lactate dehydrogenase A)
- MT2A (metallothionein 2A)
- ARF1 (ARF GTPase 1)
- P4HB (prolyl 4-hydroxylase subunit beta)
- RPL7L1 (ribosomal protein L7 like 1)
- IRF1 (interferon regulatory factor 1)
- ZFP36L1 (ZFP36 like 1 zinc finger CCCH-type)
- SDC4 (syndecan 4)
- HSPA9 (heat shock protein family A (Hsp70) member 9)
- RNF43 (ring finger protein 43)
- SEC31A (SEC31 homolog A, COPII component)
